Organism: Homo sapiens
Source: Enrichr library LINCS L1000 Chem Pert
Set type: genes differentially expressed after treatment with a drug or compound
Resource: https://clue.io/

Up-regulated or higher (41):
PXDN KRT5 MSN MSRB2 SEC14L1 PROM1 AQP1 RAB11FIP1 CLU COBL LTBP1 ETS2 CRABP2 AHNAK MTSS1 CXCR4 SERPINE1 FLRT3 CPM CSRP1 HOXA5 IGFBP6 SIRT3 COL4A1 SERPINA3
CYP2B7P HSPB8 IFI6 CTSB PDZK1 SDC4 DEPP1 RETREG1 WIF1 KRT14 WSB1 GLS MME GADD45B MINDY1 SLC1A1

Down-regulated or lower (53):
- AGR2 (anterior gradient 2, protein disulphide isomerase family member)
- CRISP3 (cysteine rich secretory protein 3)
- SLC38A1 (solute carrier family 38 member 1)
- NQO1 (NAD(P)H quinone dehydrogenase 1)
- AZGP1 (alpha-2-glycoprotein 1, zinc-binding)
- LYPD1 (LY6/PLAUR domain containing 1)
- SRM (spermidine synthase)
- ETV1 (ETS variant transcription factor 1)
- ASNS (asparagine synthetase (glutamine-hydrolyzing))
- ASPH (aspartate beta-hydroxylase)
- GRIA2 (glutamate ionotropic receptor AMPA type subunit 2)
- GOLM1 (golgi membrane protein 1)
- IFRD2 (interferon related developmental regulator 2)
- WT1 (WT1 transcription factor)
- SATB1 (SATB homeobox 1)
- TM4SF1 (transmembrane 4 L six family member 1)
- SPRY2 (sprouty RTK signaling antagonist 2)
- CXCL8 (C-X-C motif chemokine ligand 8)
- RGS2 (regulator of G protein signaling 2)
- BTG3 (BTG anti-proliferation factor 3)
- UBE2E3 (ubiquitin conjugating enzyme E2 E3)
- CEMIP (cell migration inducing hyaluronidase 1)
- QPCT (glutaminyl-peptide cyclotransferase)
- DEFA4 (defensin alpha 4)
- CLC (Charcot-Leyden crystal galectin)
- CCND1 (cyclin D1)
- DPYSL3 (dihydropyrimidinase like 3)
- DUSP4 (dual specificity phosphatase 4)
- SCG5 (secretogranin V)
- ZEB1 (zinc finger E-box binding homeobox 1)
- CKAP4 (cytoskeleton associated protein 4)
- LYZ (lysozyme)
- WNT5A (Wnt family member 5A)
- PKIA (cAMP-dependent protein kinase inhibitor alpha)
- SOX9 (SRY-box transcription factor 9)
- PDGFRA (platelet derived growth factor receptor alpha)
- RIOX2 (ribosomal oxygenase 2)
- ODC1 (ornithine decarboxylase 1)
- RTN1 (reticulon 1)
- TMEM158 (transmembrane protein 158)
- G0S2 (G0/G1 switch 2)
- TRIB3 (tribbles pseudokinase 3)
- ALCAM (activated leukocyte cell adhesion molecule)
- NIBAN1 (niban apoptosis regulator 1)
- PLN (phospholamban)
- DUSP6 (dual specificity phosphatase 6)
- NOP56 (NOP56 ribonucleoprotein)
- FOSL1 (FOS like 1, AP-1 transcription factor subunit)
- ANXA1 (annexin A1)
- NTS (neurotensin)
- CXCL1 (C-X-C motif chemokine ligand 1)
- S100P (S100 calcium binding protein P)
- SCGB1D2 (secretoglobin family 1D member 2)

Set: LJP006 A549 24H-gefitinib-3.33
